# CRCGN011_HEPG2_24H:H04

Organism: Homo sapiens
Source: Harmonizome dataset Carcinogenome Chemical Perturbation Carcinogenicity Signatures
Set type: small molecule perturbation
Association: gene-small molecule perturbation associations by differential expression of gene following small molecule perturbation
Measurement: gene expression by L1000 assay

2-aminoanthraquinone 4.92 um perturbation at 24 h in HEPG2 (Carcinogenome)

Increased expression (184):
GSTZ1, STIMATE, E2F2, MOK, P4HTM, NR1H2, TERT, CPSF4, PLS1, CSK, NMU, CXCR4, PEX11A, ABCC5, MEST, ADAT1, CXCL2, SNAP25, CTSL, MSRA, WDTC1, CEBPZ, SLC25A14, ZNF589, PMM2,
CAPNS1, DNAJB2, ANO1, CLPX, NOSIP, BNIP3, NEMF, NIPSNAP1, NHLRC2, ETS1, GFOD1, KLHL21, ETAA1, CCP110, CCDC86, CYCS, ABHD4, RRAGA, BAD, PTK2, COG2, RTL8A, TREM2, SPRED2, SDHAF3,
DNAH7, XPNPEP3, BNIP2, SPRY1, TIMM22, TSNAXIP1, WNT16, HAND1, WASF3, VAMP7, EVL, SNX13, BUB1B, DTWD1, MEOX2, SH3D19, TMOD1, LPAR3, BCL9, MBD5, TRAPPC3, FIS1, PRAMEF10, GUCY1B1, MAP1LC3C,
ECD, PSG2, POPDC3, CILK1, YWHAH, CHN1, UQCC1, PARG, BPHL, SLC25A16, SMARCD2, MEIS2, TSGA10, FXYD1, DGCR6L, SMN2, ADAMTS13, MBNL2, ATG14, KLHDC3, TAB1, RABL3, GATA2, NACA2, FAM163A,
CASP3, ZDHHC4, PTPN6, MYNN, ANKRD10, HTR1E, DENND2B, LTA4H, DNAI7, PCBD1, CHST10, DNAH6, ATG4A, TRHDE, HAUS6, FPGS, LOC102724428, THAP10, KRT75, ATP12A, FOXJ3, DGKH, ATP6V1E1, KRT9, MTERF3,
PRKCD, F2RL2, CREG1, NLRP2B, TEC, ZNF274, SLC9A2, CPOX, TTC21B, DHX40, TUBA4B, KLF8, PRMT8, NKRF, DUSP8, OCRL, VPS45, SYT1, SUMO4, PARP3, NIT1, PFKM, MAG, DRC9, HMG20B,
PAX9, DNALI1, HCFC1R1, BARX2, NCALD, MFN2, SLC25A24, HSPB3, PLAC1, RTN1, IRGQ, MORC3, FBXL7, ISL1, MAD1L1, CFAP69, CDC37, EPHA4, VCPKMT, AMPD3, ALG12, LCN2, SPRY4, DUS2, SYNJ2BP,
FBXO5, NFIX, DNAJC11, PSG7, RSPH14, ISCA1, TYW2, ZFP37, DDX42

Decreased expression (112):
TCTN1 CDC20 ST6GALNAC2 TM9SF2 ACAA1 TLCD3A LAP3 PKIG LSM6 PCCB PCNA CCNB1 TRIB3 ARID5B SCAND1 ATP6V0B HAT1 IARS2 GRWD1 FBXL12 CCNB2 G3BP1 NGRN C5 DHRS7
ZDHHC6 YTHDF1 CRK RHEB GNAS STAMBP DECR1 GNA11 PSMG1 KIF2C NUP93 LIPG FOS CDPF1 ERBB2 CYP27B1 SOAT2 ZW10 XPNPEP1 GLOD4 MTFR1 ZNF586 MYBL2 UCHL3 TXNDC15
IGF2BP2 GPX7 ALG5 ATOX1 MALT1 VAT1 NT5DC2 IGFLR1 PPP2R3C LRRC41 KIFBP MZB1 HMGA2 GFUS LOC112694756 PCK2 HIF1A AKAP8 PRCP GOLT1B SQOR ENOPH1 HNRNPAB SLC39A14 CDK4
B4GALT2 WASHC4 CAB39 AATF DHRS2 CD180 IFRD2 HACD3 LXN STBD1 SPAG4 BPNT2 EMD TCERG1 ERCC1 CSF3 PRPSAP1 NR2F6 PRDX4 CRYZ XPNPEP2 CHMP6 SHC2 LAGE3 CDKN1B
CARMIL1 MNAT1 PSPC1 FABP1 RBM14-RBM4 ERCC2 B3GNT3 FDFT1 SPINK1 PTTG1 ATP6V1H STT3A
